# Piroxicam_NCI-H23

Organism: Homo sapiens
Source: Harmonizome dataset Tahoe Therapeutics Tahoe 100M Perturbation Atlas
Set type: drug perturbation
Association: gene-drug perturbation associations by differential expression of gene following drug perturbation
Measurement: gene expression by RNA-seq

Piroxicam perturbation in NCI-H23 cell line (Tahoe Therapeutics)

Increased expression (100):
- GRAMD1B (GRAM domain containing 1B)
- STAT1 (signal transducer and activator of transcription 1)
- TRIO (trio Rho guanine nucleotide exchange factor)
- MARCHF4 (membrane associated ring-CH-type finger 4)
- ITGB1 (integrin subunit beta 1)
- ITGA2 (integrin subunit alpha 2)
- KLF7 (KLF transcription factor 7)
- SMURF2 (SMAD specific E3 ubiquitin protein ligase 2)
- PLEC (plectin)
- SHB (SH2 domain containing adaptor protein B)
- SMAD3 (SMAD family member 3)
- MKI67 (marker of proliferation Ki-67)
- ARID1A (AT-rich interaction domain 1A)
- OSMR (oncostatin M receptor)
- RUSC2 (RUN and SH3 domain containing 2)
- UBAP2L (ubiquitin associated protein 2 like)
- PRRC2B (proline rich coiled-coil 2B)
- PHC2 (polyhomeotic homolog 2)
- PRRC2A (proline rich coiled-coil 2A)
- OGT (O-linked N-acetylglucosamine (GlcNAc) transferase)
- ACTN1 (actinin alpha 1)
- KMT2D (lysine methyltransferase 2D)
- CTTNBP2NL (CTTNBP2 N-terminal like)
- SYNCRIP (synaptotagmin binding cytoplasmic RNA interacting protein)
- PTPRF (protein tyrosine phosphatase receptor type F)
- KRT18 (keratin 18)
- MYH9 (myosin heavy chain 9)
- AOPEP (aminopeptidase O (putative))
- CTTN (cortactin)
- CHIC2 (cysteine rich hydrophobic domain 2)
- DNMBP (dynamin binding protein)
- MAP3K14 (mitogen-activated protein kinase kinase kinase 14)
- ATP11A (ATPase phospholipid transporting 11A)
- SPRED2 (sprouty related EVH1 domain containing 2)
- CAPRIN2 (caprin family member 2)
- AHNAK2 (AHNAK nucleoprotein 2)
- IQGAP3 (IQ motif containing GTPase activating protein 3)
- CCDC200 (coiled-coil domain containing 200)
- MNAT1 (MNAT1 component of CDK activating kinase)
- NTSR1 (neurotensin receptor 1)
- NR4A1 (nuclear receptor subfamily 4 group A member 1)
- LIF (LIF interleukin 6 family cytokine)
- ANKRD36B (ankyrin repeat domain 36B)
- TEAD4 (TEA domain transcription factor 4)
- COA1 (cytochrome c oxidase assembly factor 1)
- EEF1A1 (eukaryotic translation elongation factor 1 alpha 1)
- BCAR3 (BCAR3 adaptor protein, NSP family member)
- RAI1 (retinoic acid induced 1)
- ANKRD36 (ankyrin repeat domain 36)
- CEP250 (centrosomal protein 250)
- PLSCR1 (phospholipid scramblase 1)
- MYC (MYC proto-oncogene, bHLH transcription factor)
- PHLDB2 (pleckstrin homology like domain family B member 2)
- ANKRD11 (ankyrin repeat domain 11)
- ZBTB7A (zinc finger and BTB domain containing 7A)
- TNRC18 (trinucleotide repeat containing 18)
- RIGI (RNA sensor RIG-I)
- MAD1L1 (mitotic arrest deficient 1 like 1)
- EIF4B (eukaryotic translation initiation factor 4B)
- TMEM41B (transmembrane protein 41B)
- NECTIN2 (nectin cell adhesion molecule 2)
- RPS18 (ribosomal protein S18)
- PALM2AKAP2 (PALM2 and AKAP2 fusion)
- SNAP25 (synaptosome associated protein 25)
- KDM6B (lysine demethylase 6B)
- CAB39 (calcium binding protein 39)
- HSPA8 (heat shock protein family A (Hsp70) member 8)
- KPNA1 (karyopherin subunit alpha 1)
- LOXL2 (lysyl oxidase like 2)
- PRCC (proline rich mitotic checkpoint control factor)
- RIMKLB (ribosomal modification protein rimK like family member B)
- WWTR1 (WW domain containing transcription regulator 1)
- ITGB5 (integrin subunit beta 5)
- SNX9 (sorting nexin 9)
- CLIP2 (CAP-Gly domain containing linker protein 2)
- ADARB2 (adenosine deaminase RNA specific B2 (inactive))
- CHLSN (cholesin)
- MINK1 (misshapen like kinase 1)
- CHFR (checkpoint with forkhead and ring finger domains)
- VPS54 (VPS54 subunit of GARP complex)
- EIF4H (eukaryotic translation initiation factor 4H)
- MICAL3 (microtubule associated monooxygenase, calponin and LIM domain containing 3)
- SAMD4A (sterile alpha motif domain containing 4A)
- HNRNPUL1 (heterogeneous nuclear ribonucleoprotein U like 1)
- SMURF1 (SMAD specific E3 ubiquitin protein ligase 1)
- MAPK1 (mitogen-activated protein kinase 1)
- PTPRN2 (protein tyrosine phosphatase receptor type N2)
- GALNT2 (polypeptide N-acetylgalactosaminyltransferase 2)
- NBDY (negative regulator of P-body association)
- CRIM1 (cysteine rich transmembrane BMP regulator 1)
- CAPN2 (calpain 2)
- CDK17 (cyclin dependent kinase 17)
- TCIM (transcriptional and immune response regulator)
- AMPD3 (adenosine monophosphate deaminase 3)
- RESF1 (retroelement silencing factor 1)
- DDX39B (DExD-box helicase 39B)
- KIAA0319L (KIAA0319 like)
- RBBP6 (RB binding protein 6, ubiquitin ligase)
- DDAH1 (dimethylarginine dimethylaminohydrolase 1)
- BMAL2 (basic helix-loop-helix ARNT like 2)

Decreased expression (100):
- GAPDH (glyceraldehyde-3-phosphate dehydrogenase)
- HSP90AB1 (heat shock protein 90 alpha family class B member 1)
- HSP90B1 (heat shock protein 90 beta family member 1)
- HSPA5 (heat shock protein family A (Hsp70) member 5)
- VIM (vimentin)
- PTMA (prothymosin alpha)
- TMSB10 (thymosin beta 10)
- MCL1 (MCL1 apoptosis regulator, BCL2 family member)
- PABPC1 (poly(A) binding protein cytoplasmic 1)
- HSP90AA1 (heat shock protein 90 alpha family class A member 1)
- HNRNPA2B1 (heterogeneous nuclear ribonucleoprotein A2/B1)
- ZCCHC7 (zinc finger CCHC-type containing 7)
- CANX (calnexin)
- POTEF (POTE ankyrin domain family member F)
- TPI1 (triosephosphate isomerase 1)
- HSPD1 (heat shock protein family D (Hsp60) member 1)
- SCD (stearoyl-CoA desaturase)
- KDM2A (lysine demethylase 2A)
- ASH1L (ASH1 like histone lysine methyltransferase)
- LRPPRC (leucine rich pentatricopeptide repeat containing)
- KTN1 (kinectin 1)
- ENO1 (enolase 1)
- PDE4D (phosphodiesterase 4D)
- PKM (pyruvate kinase M1/2)
- CCT4 (chaperonin containing TCP1 subunit 4)
- AKAP12 (A-kinase anchoring protein 12)
- MORF4L2 (mortality factor 4 like 2)
- PDIA3 (protein disulfide isomerase family A member 3)
- ITPR2 (inositol 1,4,5-trisphosphate receptor type 2)
- GNAS (GNAS complex locus)
- BBX (BBX high mobility group box domain containing)
- TAS2R14 (taste 2 receptor member 14)
- UBC (ubiquitin C)
- EIF4G3 (eukaryotic translation initiation factor 4 gamma 3)
- RPL35A (ribosomal protein L35a)
- USP34 (ubiquitin specific peptidase 34)
- DNAJA1 (DnaJ heat shock protein family (Hsp40) member A1)
- TANC2 (tetratricopeptide repeat, ankyrin repeat and coiled-coil containing 2)
- HSPA9 (heat shock protein family A (Hsp70) member 9)
- PRKDC (protein kinase, DNA-activated, catalytic subunit)
- UBE2H (ubiquitin conjugating enzyme E2 H)
- P4HB (prolyl 4-hydroxylase subunit beta)
- CALR (calreticulin)
- EIF4A1 (eukaryotic translation initiation factor 4A1)
- HLA-B (major histocompatibility complex, class I, B)
- FXR1 (FMR1 autosomal homolog 1)
- ACTR2 (actin related protein 2)
- TMBIM6 (transmembrane BAX inhibitor motif containing 6)
- COPA (coat protein complex I subunit alpha)
- RPL37 (ribosomal protein L37)
- RPS8 (ribosomal protein S8)
- FBXO11 (F-box protein 11)
- MKLN1 (muskelin 1)
- RSF1 (remodeling and spacing factor 1)
- TPM4 (tropomyosin 4)
- SBNO1 (strawberry notch homolog 1)
- MYL12B (myosin light chain 12B)
- BIRC6 (baculoviral IAP repeat containing 6)
- MTHFD1L (methylenetetrahydrofolate dehydrogenase (NADP+ dependent) 1 like)
- RPS15 (ribosomal protein S15)
- EXT1 (exostosin glycosyltransferase 1)
- PCBP2 (poly(rC) binding protein 2)
- RAB1A (RAB1A, member RAS oncogene family)
- RPL37A (ribosomal protein L37a)
- VDAC1 (voltage dependent anion channel 1)
- ATXN1 (ataxin 1)
- RPL8 (ribosomal protein L8)
- BPTF (bromodomain PHD finger transcription factor)
- TPT1 (tumor protein, translationally-controlled 1)
- GNB1 (G protein subunit beta 1)
- NUFIP2 (nuclear FMR1 interacting protein 2)
- HNRNPU (heterogeneous nuclear ribonucleoprotein U)
- RPS6 (ribosomal protein S6)
- EIF1 (eukaryotic translation initiation factor 1)
- ZNF207 (zinc finger protein 207)
- GPHN (gephyrin)
- YWHAB (tyrosine 3-monooxygenase/tryptophan 5-monooxygenase activation protein beta)
- SPDYA (speedy/RINGO cell cycle regulator family member A)
- FNDC3B (fibronectin type III domain containing 3B)
- VMP1 (vacuole membrane protein 1)
- ACTG1 (actin gamma 1)
- CLTC (clathrin heavy chain)
- RPLP1 (ribosomal protein lateral stalk subunit P1)
- CSDE1 (cold shock domain containing E1)
- ERC1 (ELKS/RAB6-interacting/CAST family member 1)
- PHLDA1 (pleckstrin homology like domain family A member 1)
- RBM39 (RNA binding motif protein 39)
- EEF2 (eukaryotic translation elongation factor 2)
- SPAG9 (sperm associated antigen 9)
- YWHAZ (tyrosine 3-monooxygenase/tryptophan 5-monooxygenase activation protein zeta)
- YBX1 (Y-box binding protein 1)
- ATP5F1B (ATP synthase F1 subunit beta)
- PDIA4 (protein disulfide isomerase family A member 4)
- PYGL (glycogen phosphorylase L)
- SLC2A3 (solute carrier family 2 member 3)
- TAX1BP1 (Tax1 binding protein 1)
- LMAN1 (lectin, mannose binding 1)
- GOLGB1 (golgin B1)
- RPLP0 (ribosomal protein lateral stalk subunit P0)
- SYNE2 (spectrin repeat containing nuclear envelope protein 2)
